Rnaseq Study Cc-671 Cal-51 GSE113426 1
Homo sapiens, Enrichr library RNAseq Automatic GEO Signatures Human

Study: GSE113426
Set type: genes differentially expressed between conditions of a GEO RNA-seq study

Up-regulated or higher (250):
TMEM86B, ASIC3, CCDC150P1, AP3B2, PYCARD, PRPF3, CH507-338C24.2, TCEA2, ZNF79, AIP, MEF2B, MEIOC, ZNF282, MPZ, HSD17B2, AC073333.1, ERMAP, MRFAP1, RP11-583F2.1, NR1H2, HAUS2, MEN1, EIF3LP3, INSYN2A, MUC20,
PRELID3A, LDAF1, SAT1, DUTP1, AC027612.6, SUSD6, C15orf40, RP11-793H13.10, BTN3A3, SLC13A3, CLEC11A, TNXB, IGBP1, NPPA, NAA80, PEX26, CATSPER3, RNFT2, BUD31, SLC10A5, AC093642.5, CLDN15, SYT11, AGER, PRRT1,
ZNF875, CCNB1IP1, AP3S2, NFE2L2, PDRG1, LDOC1, TMEM242, MC1R, AEN, ODR4, ATP6V1E2, ZNF473, RP9P, CDADC1, ZNF391, ABHD4, LRRC27, DCAKD, XAB2, MTMR3, PCMTD2, DNAJC19P5, CLK1, THTPA, KLKB1,
HUS1B, ADCY10P1, TRIM52, ZMAT3, MARCHF9, RP11-701H24.9, UFM1, RP11-177C12.1, RIOK3, BOLA1, KCNAB2, SLC4A5, NUTM1, CEP95, ZNF559-ZNF177, RP11-141C7.2, IST1, LINC00680, ECSIT, DDX11L2, TMPPE, MUC20P1, SLC22A20P, DNHD1, CXorf38,
CDKL3, AK4, RPL22, PCDH12, CHMP2A, C12orf76, SPON2, RAB21, RHEBL1, ZNF16, SYNDIG1L, VMO1, TMEM50A, PSEN1, EIF4B, YPEL5, NSRP1, SGCB, RNASE10, FAM27B, ID1, DNASE1L2, RILPL2, TRPV1, LGALS8,
ENKD1, HLA-E, TUSC1, CCDC136, C19orf48P, RP11-540B6.2, BBC3, VAMP5, SCART1, LPXN, SYT15, ZNF568, RPSAP70, ZP3, HOXA4, CD37, INKA2, WHAMM, ALOX12B, DRC3, GBP4, GPANK1, AKR7L, ATP5MC1P4, FYRD1,
UBAP1L, FCER1G, CTD-2561J22.2, CSKMT, TAS2R6P, SMPD3, PPM1D, ATF4, DCP1B, MCMDC2, ZNF37A, CLK3, ZNF551, C20orf204, CYBRD1, EIF1, SELENOO, ISCU, ATP5IF1, AC093838.4, MDM2, RABL2A, AC026248.1, CDT1, AF111168.1,
RP11-1277A3.2, CDKN2AIP, TMEM187, GKAP1, RPS18P9, PTCHD4, C11orf71, RBAK, SLC25A34, SERINC1, CROCCP2, AMDHD1, MED10, LMCD1, TNFSF9, LBX2, ATP6V1C2, PRPS1P2, VPREB3, RHBDD2, SLC39A3, RPL32P29, SH3GLB1, SAFB, BTG2,
IER5, VDAC1P8, TAF7, DYNLT2, RP11-611O2.3, SLC25A6, ANKRD34A, IDS, ZNF862, SSUH2, AC009060.1, ANKRD18EP, CH507-236L23.2, CATSPERG, COL7A1, ZNF705EP, BBS5, RDH5, SH3BGR, RP11-468E2.4, CLEC18B, PLEKHM1, DRP2, DOK3, FCF1P2,
HLA-C, AC109486.1, GSDMB, PEX39, CEACAM19, MAPK13, MGME1, AC069282.6, SEC31B, CCDC30, LTA, CD101, TP53INP1, RP1-89D4.1, HLA-A, GNMT, PHLDA3, RHEX, C8orf33, C20orf96, SESN1, ZNF271P, RNF39, RSPH4A, TAS2R5

Down-regulated or lower (250):
TMEM37, PDE3B, CAPN1, ARHGAP24, LRP8, DNAJB5, SH3GL2, CAMKMT, ADAMTS5, ADGRF1, IL1R1, DNAAF5, ST13, IARS1, YARS2, TCF12, ABHD11, ZDHHC16, GPD1L, PSMD4, METTL25, SLAIN2, ITSN1, LPAR4, CAP2,
GSTCD, AFG2B, REEP3, PPIP5K2, GLYCTK, BRCC3, AP3B1, HIPK2, ULK2, CPED1, VWA8, OXNAD1, PSME4, TLN2, HADH, ABCG2, WDR12, CASP6, ATP8A1, MAPK9, FRY, SEC14L1, IGIP, MTHFD1, FAM222A,
TPK1, POMT2, POGLUT1, PPP1CB, MCCC2, IMPA2, ACO2, GLCCI1, SKIC8, CHSY3, CELSR1, GLCE, HIBCH, ERCC2, EXO1, ZNF682, ERLIN1, PTPRA, MAVS, MSANTD3-TMEFF1, TMTC2, STX2, PRKRA, RRP1B, TMEM43,
MYH10, IFTAP, RTEL1, RP5-862P8.2, DENND2A, MYO5A, PALD1, PDE9A, ZNF738, ELOVL5, SYNC, IGF2BP3, GSS, MYZAP, PDE3A, IKBKE, BMP5, ANGEL1, ERICH1, HDDC2, ARF3, EEFSEC, ARMC6, COQ9, ARHGEF17,
CHUK, ARSD, NCLN, LIMA1, SLIT2, NCAPG2, OXCT1, HAUS7, LRRC45, COBLL1, RHBDF2, LNPEP, ARHGAP23, TCTA, SLC45A4, PRMT9, DNM2, PSEN2, LEPROT, FNTB, RP3-461F17.3, DDHD2, KARS1, PUDP, POFUT3,
MUS81, MROH8, MSI2, RP11-722G7.1, PDHB, PYGB, URB2, DARS2, NFATC2IP, FBLIM1, PUS7, ANXA11, EIF4G1, FAM86C1P, APBA1, MYLK, KIF14, PDK3, ROGDI, MTURN, PDE5A, ENTREP3, CCT7, HNRNPD, PCYT2,
DOCK1, OSBPL11, PGM2, ACTN1, HILPDA, GANC, EXOSC3, ADAMTS9, COG2, DLD, CA8, FBXL17, PAK2, TEAD2, PRR11, HAUS1, SLC25A12, TARBP1, SPC24, PRKX, ZNF883, FOCAD, KAT14, TCF25, TMEFF2,
GRAMD2A, RAD51AP1, ACADM, TNS3, BICC1, GALE, SMC4, BARD1, B4GALT7, RPGRIP1L, UQCRC2, RFC2, RGS7, CCDC71, MAN1A2, SRD5A1, USP5, ST3GAL5, PALM2AKAP2, ARNT2, MEMO1, RNF216P1, LSS, GNE, EXOSC1,
AASS, LRRC4, PLCB3, BCR, B4GALT6, DEPDC1, BORCS8, FPGS, PARD3B, HYCC1, SPATA31H1, PDE4DIP, ABCB1, GEMIN4, WNK2, HIGD1A, DCDC2, AP2A2, TRAPPC12, AIFM1, PAPSS1, PABPC4, JAM3, ARAP2, XYLB,
LPCAT1, OGDHL, EML3, ATL2, TUBGCP2, EPOP, LRP5, RBM4B, CCDC50, PFAS, ESYT2, RNF130, CPNE2, PDK1, NOP9, TSPAN15, DLAT, LPCAT3, VPS36, SECISBP2, POLR1B, DDX51, PIH1D1, HOMER1, RABGAP1L
